Organism: Homo sapiens
Source: Enrichr library Kinase Perturbations from GEO
Set type: genes differentially expressed after knockdown, knockout, mutation or overexpression of the named gene
Resource: http://www.ncbi.nlm.nih.gov/geo/

Up-regulated or higher (300):
ABHD2 ABITRAM ACAT2 ACKR5 ACTL7B ACTN2 ADAMTSL3 ADCY2 ADCYAP1R1 ADIPOQ ADIPOR2 AFDN-DT AFM AK1 ALDH1A1 ALDOB ANKRD40CL ANXA10 AP1S2 APBA2 ARHGAP22 ARHGAP44 ARHGEF40 ARMCX1 ASCL2
ASL ASPN ATP1A2 ATP8B3 B3GALT2 BAIAP2L2 BFSP1 BPESC1 BTG3 BTK BTN1A1 C1orf115 C2orf68 C9 CA3 CALCR CAPN6 CCL18 CD1E CD302 CDH17 CDK6 CELA2A CEMIP2 CEP152
CEP41 CLCA3P CLEC1A CLOCK CLXN CMKLR1 CNTLN CNTRL COG4 COL13A1 COL15A1 CORIN COX6A2 CPNE6 CRISP1 CRTAC1 CSF2 CSN2 CXCL5 CYLC1 CYP2R1 DCLRE1A DDX23 DDX3Y DDX54
DEFA4 DEFA5 DGKG DIAPH3 DISC1 DPY19L1 DUOX2 EDA EDC3 EHBP1L1 ELAPOR1 ENTPD1 EPCIP EPOR F13B FAAP24 FAM174B FAM222B FBXO4 FGFR4 FKRP FLG FMO3 FNDC3A FOXRED2
GALNT3 GALT GCNT1P1 GH2 GK GNA15 GNAT1 GNG13 GP5 GPR107 GPR17 GPR32 GPR85 GRIA1 GRIK2 H3C3 H4C6 HLA-DQB1 HNRNPA3P1 HTR2C HYMAI ID4 IFNA16 IFNA6 IGFBP1
IGSF6 INSM1 IPO9 IRF4 ITGB1 JAM3 JOSD1 KCNC2 KCNIP1 KIF24 KIRREL1 KISS1 KLF12 KRT1 KRT12 KRTAP9-9 LAMP5 LCP2 LGR5 LMCD1 LOC100420758 LOC100506699 LOC100507397 LRFN3 LRRK1
LUZP1 MAGEA11 MAGEA12 MAGEA3 MAGEL2 MAN1A2 MBD1 MEFV MEPE MKS1 MLNR MMP27 MMP8 MPO MTNR1A MTNR1B MTOR MXRA5 MYCT1 MYH7B MYRIP NCF4 NELFE NFASC NKX6-1
NLRX1 NME6 NPHP1 NRTN NTN3 NUDT7 OPRM1 OSGEP OTUB2 OTULINL P2RX3 P2RY13 PAK1 PAK5 PAPOLB PCLO PDE6C PDE6H PDGFRA PDLIM3 PDPN PGR PIGV PIK3CG PIP5K1B
PLCB3 PLEKHA8P1 PMCHL1 PNLIPRP2 POU4F1 PPP1R17 PPP1R3A PRG4 PSG7 PTPRD QPCT RAC3 RAD52 RBP3 RGS1 RGS13 RHCE RIC8B RIT2 RNF17 RORA RPL13P5 SAGE1 SCRIB SEMA3G
SERPINA7 SERPINB10 SGCE SGCG SGTA SH2D1A SHANK2 SHMT2 SIGLEC8 SIT1 SLC12A3 SLC17A2 SLC27A3 SLC30A4 SLC3A1 SLC68A1 SLCO1A2 SMARCA1 SMIM8 SMNP SOCS3 SOSTDC1 SOX11 SOX18 SPTLC3
ST18 STAMBPL1 STOML1 STON1 STUM STXBP5L SULT1C2 SYNM TAF6L TAS2R4 TAT TBC1D5 TBL1XR1 TESPA1 TF THG1L THOC6 THSD7A TIMM22 TMEM47 TNNI3 TOX3 TRAT1 TRHDE TRIM10
TRIM48 TSPAN15 TTC28 TTLL5 TTPA TUBA3C ULBP2 USP19 USP49 VN1R1 WDR62 WFDC1 ZC3H3 ZC4H2 ZFP2 ZNF154 ZNF205-AS1 ZNF236 ZNF345 ZNF391 ZNF41 ZNF586 ZNF674 ZNF7 ZNF767P

Down-regulated or lower (300):
NHERF4 SLC5A2 PHF24 C2CD2L VWF H1-6 MOBP GRK2 CROCC HSD3B2 BCAT1 LRRN2 PRR14L TGFB3 LRP6 UGCG MPL PEAK1 BCL2L1 SLC12A9 EPS15L1 HERC4 CLCN1 GNMT MTHFR
TFDP3 AFG2B THPO ST3GAL5 SLC36A1 TRAPPC14 RASIP1 GUCY1A2 LOC57399 FCGR3B GPATCH2 PHACTR1 RNF113A PPFIA1 ZNF217 CCDC106 IGLJ3 ANKS1A PRDM10 ALOX5 BATF ST8SIA4 PRY STX18 GALR1
SLC66A3 CRABP1 LINC00563 FLJ11710 KRT3 GPKOW DPP4 FGB PYGM CYB561D2 DHRS12 HMOX2 HNF4A FRS2 HOXD13 ZBTB32 FNDC8 ADRB3 ICOSLG SENP5 ITGB7 DGCR11 ARK2N SLN IGHG1
PTAFR IKZF4 GAL3ST4 PHEX TEX41 TRIM2 CTLA4 BUD23 GPC3 MAP4K1 NET1 KIR2DL2 PTPN21 TRMO B3GAT1 LANCL2 CD244 UVRAG AVPR2 APOD MRS2 CADM4 CCL19 NTM EPX
TRIM13 PPP1R9A NACC2 TBX4 PIGL GH1 DCTN5 NPR1 FBRS SLC7A6 IGFBP5 TFF3 POGLUT1 CAMKMT LILRA4 NSDHL RGS14 SH2D3C H2BC12L ACAP1 SSTR3 NPAS2 LHX5 AIRE HCK
NCALD SLC35C1 NKG7 PRDM1 ARHGAP15 WWP2 ZNF226 EOLA1 SPAG1 PLEK AP4E1 DPEP3 H2AC13 CD34 DHX16 NR5A1 ZSCAN32 ZNF197 ADAM18 IKZF3 CTXND1 ACAN SH3TC2 ADAM28 TAS2R14
KCNQ3 COL9A1 FGF20 CAND2 CA4 SLC17A3 HAPSTR1 SEMA6A PITX3 SLC12A5 CDC40 GABBR2 ARHGEF15 EIPR1 VCAM1 PLA2G6 APOB DLX6 KRTAP2-4 MTMR14 MST1L SLC6A12 PRRX2 LDAH PQBP1
COL6A2 DNAI2 IL12RB1 ABCA7 NKAPD1 IER2 BARX2 ZNF629 FGF22 OR7A17 SMAD6 CA7 RFPL2 RAB20 ZNF222 CFAP410 LRRC36 PPP4R2 SLC4A1AP NHERF2 PTCH2 LBX1 RAB40AL MUC7 PARD6B
TYW1 TMEM121 ARMC9 SUGP1 EIF4E2 YJU2B PPP3CB TNFRSF13B GUCY1B2 PICK1 ACVR1B C22orf31 MAGEA4 PIAS4 GPR183 HTR1B TUSC2 TFCP2 CLDN18 FOXE3 SLC24A3 TPSAB1 SLC10A1 PCDH17 FIP1L1
PPFIA3 CCL21 RMND5B LOC100505650 SLC39A4 DKK4 IFFO1 LIF FAM182A CYP4F8 LBP PHF7 GPRIN2 RUNX3 IGHA1 LILRA2 FAIM2 GML TMEM176A CD1C IGF1 KLK13 CSH2 GRIN2C KRT35
ZNF646 H2BC6 NOVA2 PTGIS TMEM50B MAP3K14 GPD1 SERPINA4 PGLYRP4 EIF2B4 CDH15 IGLV@ KIF5C CYP4A11 OPRL1 VPS11 H2AP AFG3L2 SIGLEC7 PARP11 H2AC4 UPB1 HLA-DRB1 PLA2G2E TBC1D22A
FXYD1 THBD AGER TPSB2 CLEC11A CLUL1 ENTPD3 FGF5 H3C8 REG1B DZANK1 H2AC14 GAPDHS CACNA1S CTAG2 COL18A1 FEZ1 AMBRA1 ZNF8 ADGRB2 CALCA ITPR1 MFNG AIF1 SPTLC2

Gene set: SYK_knockdown_280_GDS3609
Study: GDS3609
